Organism: Homo sapiens
Source: Enrichr library RNAseq Automatic GEO Signatures Human
Set type: genes differentially expressed between conditions of a GEO RNA-seq study

Up-regulated or higher (250):
YEATS4, NR2F2, NDUFA10, RP11-49K24.6, TMEM109, RPL28, UBR4, DPM3, POLR2I, DDR2, PIGB, GSK3A, OAZ2, GOLGA8H, PENK, HNRNPLP2, VPS13D, ADORA2B, MTHFS, MTCL2, CD99, NCAPD3, IFT43, MRPL14, KLK13,
RNASEH2A, LSM5, DGCR5, TMEM35B, GCOM1, DPY30, CHST14, CRIP1, RP11-577H5.5, HERC2, PAPSS2, RP11-651P23.4, RPS10-NUDT3, FOXC1, WDR53, DNM1P47, MED30, BATF3, ETNK2, CTD-2583A14.10, NDUFC2-KCTD14, ZC3H7A, CNFN, MED12, RHEBP2,
NBPF25P, AC068533.7, DGUOK, EP400, KMT2D, DEDD2, TTC28, ABHD5, FBXW10B, PCNT, RP11-550F7.1, FBN2, IFITM2, BCKDHA, ACTG1P9, MRPS18B, ARID1A, SPRY3, AP000304.12, MOB2, CTD-3074O7.11, PRKDC, ZNF571, HSPB1P1, EDF1,
WFS1, NOP10, SMIM8, DUOXA2, MATCAP2, RP11-290H9.2, SRR, TGIF2-RAB5IF, IFI27L1, DCAF12L2, KMT5A, RP11-320L11.2, ATRN, TMEM101, LENG1, RASGRF2, ADAMTS9, MOCOS, PRPF8, PEDS1-UBE2V1, MRPS2, ZIK1, RP11-34P13.15, HSF2BP, PACRG,
PATE4, CHURC1-FNTB, SNUPN, HNRNPUL2, ARL2-SNX15, RNF187, TRIP13, NUPR2, RNF213, ELOVL2, UMAD1, AC027612.6, AC004057.1, SMARCA1, BIRC6, RELA, TMSB10, DYNC1I2, CTF1, PROSER2, FBN1, HERC1, AC254944.1, SRRM4, CTRL,
TPTE2P2, IMPDH1P10, PTGR2, NSMCE2, SYCE2, RP11-1035H13.3, TRIM68, SPACA9, HFM1, H4C14, PDE6D, TRIM6-TRIM34, JSRP1, ARMCX7P, IFITM3, NPHP3-ACAD11, LINC00674, HNRNPL, ATRAID, ISCA2, HOXB4, CHRNA7, EEF1A1P8, RP11-278C7.1, RNF5,
CPLANE1, PIERCE1, RP11-497H16.5, LRP1, EP300, IGF2R, RPA3, RPS28P7, FCAMR, PSMB9, ULK4P1, PHF5A, SUSD3, CTAGE8, ANAPC11, FAM151A, CISD2, MEA1, DNTTIP1, KCTD2, MGME1, ZNF20, MPRIPP1, IFTAP, MRPL49,
UBL7, POLR2A, NOMO2, RPS19, SYN2, CH17-385C13.2, LSM10, STUB1, ZNF143, SWI5, SMG1P1, RP11-187C18.3, FN1, CTD-2510F5.6, COXFA4L2, SPSB4, GARIN1A, AC013264.1, TMEM141, ENO1P1, MACF1, PRDX4, RP11-458D21.5, SLC1A2, CAPNS1,
TMEM179B, RDH16, PCBP1, SLC6A11, RP11-1070B7.1, ZSCAN12P1, VPS13B, INTS14, HECTD4, RP4-576H24.4, CREBBP, TRRAP, KDM4D, LMAN2L, MAGEH1, CAMLG, SPIB, PEX11B, WIPF1, MRPS6, AC006116.13, TECRP1, SACK1D, GK, CGN,
PYHIN1, RP11-514P8.6, ERG28, SYNJ2BP-COX16, MALSU1, EIF3FP3, CCDC167, RP13-512J5.1, HAGH, EEF1B2P3, SLC22A17, CST3, CTD-2319I12.10, PHF23, MGMT, DNAJB1, RP11-111K18.1, TUBG1, NID1, COPA, COMMD3-BMI1, PIP5KL1, TAF1B, SLC6A16, DYNC1H1

Down-regulated or lower (250):
ZNF829, KHDC1L, RP11-192N10.2, RHD, CENATAC, MT-ND1, RP11-529F4.1, AC240274.1, SH3TC2, TEX35, DNAH10OS, RPL23AP64, HSD11B1L, HHLA1, CCDC88B, CHFR, RP11-727A23.1, MT-CO2, ADAM20P1, MT-ND4L, RSPO1, POF1B, PRR22, LCTL, ZNF670-ZNF695,
TCF23, LRRC37A6P, PRSS27, ACTL10, AC068279.3, TBC1D32, MT-ND2, SENP3-EIF4A1, LYG1, MTRNR2L8, ZNF99, WDR83, PKD2L2, SRP54-AS1, ZNF511-PRAP1, ANKRD23, MTND2P28, LHFPL5, AMDHD1, RP11-552F3.12, ITGA2B, EWSR1, BRAT1, INTS11, RHPN2,
METRN, ADM5, AJM1, AL136097.1, EME2, LINC00933, ELAPOR1, POU5F1B, MT-CYB, ZNF214, OSBPL6, AC012314.2, GPR75-ASB3, BCL2L15, TTC41P, LOC102724560, POTEC, PDE6A, RP4-669L17.8, HYKK, HNRNPH1, ZDHHC8BP, CDH24, WNK2, AC012314.3,
NONOP2, DDO, CFL1P5, MT-ATP8, ZNF121, BLOC1S5-TXNDC5, ARHGAP29, MTRNR2L4, NEK5, KLHL35, SLC14A2, CYP4F3, BBS5, CCDC159, TPPP, SLC22A5, SLC30A2, PTGIS, MTND5P11, PCDHGB6, MTCO1P12, CH17-5A7.1, ZNF415, GKAP1, MT-CO3,
MT-ATP6, MT-ND5, ZNF248, CFAP54, MT-ND6, MSH5-SAPCD1, ZNF587B, RIMKLB, PARP10, THOC1, AC012314.6, MSTO2P, ZNF662, RP11-977G19.10, SCNN1A, ZNF799, SNHG28, TPI1P1, EXOC3L1, RHEBP1, TLCD3B, MIP, PLEKHD1, HOGA1, ANKRD36BP2,
RP11-578F21.6, TSLP, UPK3BL1, APOBR, BCL2L2-PABPN1, TSNARE1, RP11-382D8.5, SLC2A11, MCF2L2, QRICH2, ZNF383, SPRN, MTND4P12, RP11-819M15.2, SCNN1D, MTRNR2L1, HOOK2, MTCO1P40, RP11-426L16.10, AC012314.1, IRAG1, RP11-505K9.4, ZNF316, AMT, MS4A10,
ARHGEF34P, MT-ND4, BMS1P7, RIC3, PLLP, HMX3, ZNF177, PLEKHN1, SLX1A, EXOC6B, ANAPC4, HAMP, TPTE2P6, MT-CO1, ISCA1P1, TLR3, ZNF724, PPT2-EGFL8, TCAP, CLEC4M, RP11-141C7.3, NRIP2, CNIH2, SV2C, MCAM,
RP11-75L1.2, ACSBG1, COQ4, SNRPEP4, OSTCP1, IGLV5-52, RP11-274B21.4, GOLGA8Q, RP11-419C5.2, ZNF326, NOS2P3, DGCR6, RP11-958N24.1, MRPS25, AC012314.5, WHRN, RGS17, RP3-468K18.6, AC005517.3, CH17-260O16.1, KNOP1P1, SAMD11, AC009302.2, MTRNR2L12, CTC-451P13.1,
ASTL, RP11-432B6.3, FAM86B3P, RPL21P119, DCDC2, H4C15, STKLD1, ZNF442, PRPS1P2, AFG3L1P, SPDYE2, ZFP42, AC012314.4, PHACTR1, ANKRD13B, NOL8, MAP3K10, MTRNR2L6, IGFL4, MTATP6P1, HCG4P3, RP11-15G8.1, ZNF814, ZNF26, SETD6,
VWA7, AC093616.4, RP11-5A19.5, MLKL, AC003006.7, HSD17B13, DEPDC7, GCNT3, SYT14, CTAGE4, KLHDC7B, NPIPB4, TMEM145, SAMD15, NIPAL2, FAAP100, SNAPC4, CARD9, BTNL9, TMEM64, KIF5C, ZFP30, RP11-694I15.7, RP11-366M4.11, FOXD4L5

Set: Arnica Montana Stimulates Wound-Healing GSE77382 1
Study: GSE77382
